Organism: Homo sapiens
Source: Harmonizome dataset Tahoe Therapeutics Tahoe 100M Perturbation Atlas
Set type: drug perturbation
Association: gene-drug perturbation associations by differential expression of gene following drug perturbation
Measurement: gene expression by RNA-seq

Increased expression (100):
SYNE2 PRKDC DIAPH3 GRAMD1B ITPR2 PTPRN2 IMMP2L MTHFD1L CSGALNACT1 STAT1 MELK PDE4D SSH2 EEF1A1 AFF3 RRM2 SMAD3 ANKRD36 DST CSDE1 NCAPG2 MACF1 SPIDR ASAP1 FAF1
FMNL2 PRIM2 TM4SF1 ATXN1 CPNE8 ANKRD36C BRCA1 ATAD2 CAMTA1 KCNMA1 PRKCE RIMS2 ADGRG6 PPP6R3 WWOX CEP192 AHNAK LRPPRC AGAP1 ENO1 EIF2AK2 BASP1 PUM2 APP RAD51B
IGF1R MDM2 ERC1 ADAR BMAL2 PHIP SMCHD1 ZNF638 HLA-B TLK1 OGA FNDC3B RYR3 SNRNP200 CLSPN CCT4 WDHD1 HNRNPU RERE SAMD4A CALM2 TPM3 NUP153 CD2AP DYNC1H1
CDKAL1 FANCI FANCL TAF15 FUS PRELID2 SDK1 BRIP1 NCOA7 CAVIN1 HSPA5 DENND1A CSE1L SHANK2 PFKP ANLN SPTBN1 PTK2 EIF4B ZNF217 KRT8 NSMCE2 ANKS1B ERRFI1 PTPN11

Decreased expression (100):
EGR1 GAPDH MCL1 KTN1 POTEF PABPC1 NABP1 HERC4 SLC38A2 TXNRD1 PHLDA1 MT2A RPS27 HSP90B1 BRD2 ELL2 PFN1 SMURF2 RPS12 RPLP1 KPNA4 GATAD2B RPL28 ZBTB20 SHC1
RPL35A MEF2D RPL26 NFAT5 WSB1 PCBP2 TAX1BP1 EEF2 RAB7A LOC102724023 EIF1 RPL12 YBX1 FBXO11 HMGA1 KDM6B RPLP2 RPS19 RPL37A NTSR1 RPS8 POLR2A RPL36 SPRED2 KMT2D
EEF1G EIF5B RPL18 RPS29 PER1 CSNK1A1 RPL35 PPDPF WNT2B WASF2 IGF2BP2 CCNL1 H1-0 GFPT1 RPS3 NACA KCMF1 DLC1 RPS6 FTL RPS25 BPTF STC1 INTS6 RPL5
NR4A1 MYPN RPL23 RPL13A SETD5 BRD4 RPS23 RBM25 TMBIM6 BSG BAG6 GNB1 SON CDK2AP2 RPS2 TIPARP RACK1 ZCCHC7 KLF7 RPS20 CCT2 P4HB SLC25A3 MAGEA4 RPL34

Gene list: Cytarabine (hydrochloride)_NCI-H23
Cytarabine (hydrochloride) perturbation in NCI-H23 cell line (Tahoe Therapeutics)
